# Bentamapimod_SW 1271

Organism: Homo sapiens
Source: Harmonizome dataset Tahoe Therapeutics Tahoe 100M Perturbation Atlas
Set type: drug perturbation
Association: gene-drug perturbation associations by differential expression of gene following drug perturbation
Measurement: gene expression by RNA-seq

Bentamapimod perturbation in SW 1271 cell line (Tahoe Therapeutics)

Increased expression (100):
IGFBP3, ZSWIM6, PALM2AKAP2, INTS6, FMNL2, ASPH, EEF2, HSP90AA1, CD44, HIVEP2, BICD1, ITGB1, EIF1, LDHA, HSP90AB1, BIRC3, ATG7, IMMP2L, SAMD4A, PKM, EGFR, MACF1, NAP1L1, RALY, MBNL1,
RAD51B, CRIM1, EXT1, GOLGB1, LOC102724023, HPCAL1, NFKBIA, CALM1, IRAK2, SEMA3C, ITGA2, RPS17, SP100, OSBPL8, RPL37, SMAD3, SH3KBP1, BHLHE40, RAP1B, RPL37A, BRD2, LRBA, SCFD1, ASAP1, ZBTB20,
KLHL29, KDM5B, AKAP13, SVIL, GPBP1, RIGI, NFKB1, PHF3, EGR1, MAP3K5, DYNC2H1, APLP2, PCLO, RALGAPB, WWTR1, CDCP1, ATP2B1, RPS20, DGKD, TRIO, TTC3, ARHGEF28, SMIM14, TGFBR2, SIK3,
HSP90B1, PTK2, PPP1R12A, ASAP2, NEDD4L, LRRFIP1, NAMPT, KCNMA1, ERBIN, NUFIP2, ZC3HAV1, IL1RAP, MAP3K20, NT5E, MBNL2, RNASE1, EIF5, RAI14, ARIH1, RPL23, MRE11, RAPGEF6, MATR3, RPL35, RCOR1

Decreased expression (100):
GAPDH, ERO1A, TAF1D, SNX14, RBM39, NUCKS1, DEK, FNDC3B, SMC4, SPAG9, CANX, AKAP10, NUP58, YBX3, TOP2A, BIRC6, HSPA5, WAC, PNISR, TMSB10, SERPINE2, PHIP, AP3B1, HNRNPA2B1, PTMA,
ANLN, AKT3, NCAPD2, OGA, JMJD1C, GOLT1B, MARCHF6, MKI67, DIAPH3, USP3, UBAC2, ELF2, IER3, NF1, CDK19, RTN4, CALM2, NSD2, SGO2, MIS18BP1, LMO7, GNAQ, PNRC1, RICTOR, HOOK2,
ZFR, APOLD1, MORF4L1, RPS11, BUB1, ZFAND3, CENPF, PARD3, GOLGA2, POLR2A, TRPC4AP, UBE2G1, FMN1, RSF1, CLINT1, RPS13, S100A9, SEMA4B, ETF1, UBE2D3, FAM3C, S100A6, PAN3, SMC5, ZFP91,
PGGT1B, ECT2, NCAPG2, HELZ, STARD4, RPS19, PDCD10, NME2, NUMA1, FNBP1, KDM3A, MORF4L2, PLEKHA8, CAPZA1, NPEPPS, CUL3, RBM33, SASH1, HNRNPK, ZNF292, TRPM7, LCORL, MEMO1, CLASP2, ATF7IP
